STAT6 (DataSet_01_85)
Homo sapiens, KnockTF

Method: differential expression after knockdown or knockout of a transcription factor or cofactor; direction is not given

Most changed genes, in the source's order (500):
TAC1, GDF15, INHBE, S100P, UTS2, ASS1, DDIT3, CNTN4, NUPR1, AREG, EGR1, ALDH1L2, TRIB3, UPP1, PCK2, CTH, TSLP, SGCG, SESN2, BEX2, TUBE1, TXNIP, HSPB8, ATF3, SYT1,
IL24, ECM2, SLC3A2, GEM, CCNA1, CEBPG, MIX23, PSPH, LY96, PMAIP1, LIF, NIBAN1, JAG1, CAMTA2, TMEM154, CLDN1, CHAC1, SLC22A15, PKN1, ARHGEF2, MMP1, CDCP1, SERPIND1, KRT81, GPX3,
CXCL2, PPP1R1B, PPP1R15A, GBA3, CXCL3, AKNA, DYNC1I1, CBS, SARS1, SYTL2, VEGFA, DGKG, GADD45A, FAM13B, IL20RB, SLC14A1, MID1IP1, MRPL2, A2M, IFRD1, SOCS2, ABCC2, GFPT1, SKA1, MNS1,
PHGDH, COL15A1, MND1, CEBPB, RBCK1, GRB10, CCPG1, SLC43A1, MEGF10, DDIT4, STAT6, MLLT11, OPHN1, XAB2, KLF5, WARS1, MMP10, NFIL3, SLC31A1, NEK2, PDGFA, LRRC17, E2F7, PCDH9, TMSB4X,
TMEM158, PYCR1, DUSP5, KRT15, CFAP263, TXK, CHCHD10, MACROD1, CHRNA9, LCN2, SLC7A5, DLX2, UBE2QL1, JDP2, SCD5, PCGF1, CNIH3, RCAN1, H1-0, AARS1, LRRK2, PPDPF, LOC400655, AHNAK2, PLTP,
S100A1, BHLHE40, INAFM1, PTPDC1, MGP, GASK1B, IL12A, PTPRH, LINC02915, GRINA, EGR3, PAM16, JUNB, GABRG1, SCT, KLF4, COL6A2, HEBP1, FAM24B, SPRR2B, SPP1, LHX8, C19orf33, IFITM1, YWHAE,
YARS1, CDKN3, PLAGL1, SLC38A6, DKK1, BLTP3A, MAZ, NPTX2, PHLDA3, PSAT1, NR4A1, ARRDC3, CDK18, ARC, RPS6KA2, DNAH14, DNAJC17, SERPINE1, GOT1, ZNF580, TP53, ZFP42, U2AF1L4, IL7R, MAP1B,
ST8SIA4, GRIA2, H1-10, FOXD3, STRA6, LOC646903, MMP8, RBM47, BARX1, EEF1A2, MIF4GD, POC1B, EPHX1, LAMP3, SAT1, IL1A, CARD6, NUCB2, KCNT2, EIF4EBP1, TOX2, SOX8, COL6A3, IER2, BLVRB,
LARP6, PTPRZ1, MTHFD2, CEP70, CITED1, CNOT3, IGSF8, NNMT, CENPA, NRSN2, F2RL2, SORBS2, GARS1, GPT2, ABHD14B, FUT1, ESM1, ANKRD13B, NIT1, TPM4, PCSK1, SMOX, PAQR5, PNKP, RPL39L,
NCAM2, GALNT7, TCEA1, AVPI1, SLC2A3, ROPN1, ARRDC4, NEFL, KCNG1, SNAPC1, CCN2, PTOV1, COLEC12, RHBDD1, ANKFN1, GPSM2, HSPA13, ITGA3, TRIP10, NACC2, TPK1, TGFB1I1, REEP1, H3-3A, SLITRK6,
KCNJ2, DEPDC1, BMP2, TMEM268, LOC374443, TPRG1L, ZFP36, EPDR1, CES1P1, FOXF1, DLGAP5, RXRG, HES1, NUDT7, SLC33A2, PNPLA6, MICAL2, LRP5, MKNK2, GOLGA7B, ZBTB7A, PDE2A, CEP72, CD33, NFKB2,
ERN1, R3HDM2, TFB1M, CEBPD, VRTN, SOD2, CPT1C, AURKB, MAD2L2, CKS1B, MAMLD1, CDK6, HKDC1, TGIF1, CARM1, TGFB1, MSX1, TTLL7, CLIP2, SYCE2, SPTBN2, LYPD1, GDA, SLC39A4, HERPUD1,
LRRC10B, H2AC6, ODC1, RALY, EXOSC8, IFI44, NHERF2, FAM78B, MAP3K9, PIGL, LOC100507217, ERO1B, GLIS3, SCG5, NDC80, BIRC3, HMMR, DSP, MCTP1, SFN, FREM1, SHMT2, IGFBP4, GLCE, ATAD3C,
ATL2, CDC25B, IFNAR1, POP1, COPZ1, IGFBP3, ANG, DAB2, PDGFD, RDM1, HMGA2, TGFBR2, RTN2, TFPI2, CDKN1C, KLF10, TAF1D, PAG1, MAP2K2, SLFN5, LYZ, IFIT2, DDR2, SCAMP4, EEIG2,
SLC1A5, PDGFC, FAM133A, CCDC78, PRKAB2, EDNRA, ADAMTS1, CRLF1, LCTL, SLC44A2, ITGA4, CCNB2, NLGN1, RIPK4, OSBPL6, RAVER1, ABCC5, ID4, C1GALT1, FHL2, SMARCB1, NEK3, GLA, KIF2C, JOSD2,
UBE2C, TMEM170B, HOXC10, ELP1, RHOF, ZNF43, TRIM16, TM7SF2, MORN4, ARG2, CCND1, IFIT1, GLRX2, LENG1, TMTC2, TENT5A, GCLM, SPC25, SF3A2, TTK, DNAH3, PLK2, EPM2AIP1, PHTF1, TNFRSF1B,
NFIX, VGF, CCN3, SEMA3B, PDLIM7, ZC3HAV1, RFC4, POMZP3, NCAPG, LDLR, TMPRSS15, REEP4, ATG12, WDR37, KLF13, ZNF702P, UNC5D, GLUL, STOX2, KBTBD6, GULP1, FBXO17, HMGB2, RNASEH2A, TRIM56,
MYBL2, ITPRIP, UQCRC1, STX8, SPAG4, ZNF205, LOC728392, ITGB8, RAB32, CCNB1IP1, OR6A2, ZNF436-AS1, ST6GALNAC2, GINS4, SLC27A5, ZBED3, LOC81691, NUF2, PLA2G7, PPM1E, KCNG2, AMN1, GRPEL2, PDE4D, CILK1,
ROPN1B, RNF19B, LNPEP, IER5L, C1orf105, APOBEC3B, CHCHD5, CDC25C, GAS2L3, NFYB, THBS1, PITPNC1, ZP1, RNPEPL1, CFB, MINDY2, NCALD, ZNF431, LOC441666, PHGR1, ETS1, SHTN1, CYFIP2, RPRM, CLN8,
KLRC3, PLAAT1, ISL1, APBB2, USP43, SYT11, FOXC2, TLE4, TNFSF9, NKTR, IRF2BP2, JSRP1, ZNF652, SYNRG, ZNF271P, STAG3L4, SLC27A1, JUP, RUNX3, CDC50A, UBE2S, LNX1, ATP6V0A4, PRPSAP1, METRNL
